Organism: Homo sapiens
Source: Harmonizome dataset CMAP Signatures of Differentially Expressed Genes for Small Molecules
Set type: small molecule perturbation
Association: gene-small molecule associations by differential expression of gene following small molecule perturbation
Measurement: gene expression by microarray

Increased expression (100):
ABCA1, ABHD6, ACSM3, ADGRF5, ADM, AKR1C2, AMIGO2, ANGPTL4, AQP3, ARHGAP26, CACNG4, CCL20, CDKN1A, CEBPB, CHAC1, CHKA, CHST11, CITED2, CLCN7, CLDN1, CLSTN3, CSF2, DDIT3, DDX31, DLC1,
DNAJB9, DUSP1, ELAC2, ELOVL4, ELOVL6, ESRRA, FA2H, FABP4, G0S2, GRIP2, HBEGF, HERPUD1, HK2, HPGD, HS3ST3A1, HSP90B1, IL1A, IL1B, IRS2, JUN, KLF4, KLF5, LAMA4, LARP4B, LPCAT3,
LPIN1, LYPD3, MAN1A1, MAP2K3, MFHAS1, MRPS12, MX1, MYC, NFE2L3, NLE1, NPY2R, OAS1, OASL, PARD6A, PER3, PHLDA3, PLIN2, PPARD, PPAT, PPP2R3A, PRKCD, PTGES, PTGS2, QKI, RALGPS2,
RCAN1, RGS4, RHOB, RIPK2, RPS6KB1, RRN3P1, SCN9A, SDC2, SDF2L1, SH2D2A, SIK1, SIPA1L3, SLC30A1, SORBS1, ST3GAL1, STC2, STK17B, SULT1A2, SYBU, TBC1D30, THBD, TNFRSF21, TRIM25, WDR3, WT1

Decreased expression (99):
TNFSF15, MED24, LOC100127972, C1orf115, DENND2D, HOXC6, VEGFC, GUSBP3, GPR19, ZNF254, TGFB3, ARID5B, GRPR, FAAP24, BMP4, ID2, KRT15, H2AC17, HOXA1, SENP7, PLPP3, SPATA7, NCAPD2, TENT5A, ZKSCAN3,
ST3GAL5, SNPH, PDZD2, HOXC10, TSPAN15, TMEM187, PPCDC, PRR15L, PLAU, ACADSB, HARS2, NLRX1, MTG1, ZMYM1, NR3C2, ABI3BP, TANC2, TTBK2, ULK1, DNAJC28, ARID3B, TMEM40, BTBD8, PLK2, TTC31,
RBL1, IL33, SUZ12P1, FBXL7, CA11, PALMD, MAP4K2, CDK3, CSRNP3, EEIG1, POMT1, DAAM1, MPP1, EFNA3, SHROOM2, XYLT2, HOXC13, TMCC2, HSD17B8, P2RY6, ZBED1, COL5A2, NDE1, MAPK12, AHDC1,
ENTPD3, ZSCAN31, ADAMTS1, SPTLC3, GRAMD1C, ZFHX4, FANCF, IFNAR1, WDR76, BCHE, GABBR1, AP5S1, ZNF675, TRIB2, ACBD4, SOX9, SLC37A1, FLCN, SYNPO, PPARG, TSPAN8, SCUBE3, CFAP44, RAB4B

Gene list: rosiglitazone-1233
